Thymopentin_HS-578T
Homo sapiens, Harmonizome dataset Tahoe Therapeutics Tahoe 100M Perturbation Atlas

Thymopentin perturbation in HS-578T cell line (Tahoe Therapeutics)

Set type: drug perturbation
Association: gene-drug perturbation associations by differential expression of gene following drug perturbation
Measurement: gene expression by RNA-seq

Increased expression (100):
CXCL8 CADM1 HSP90B1 UBR5 PLOD2 CD44 HSP90AB1 TRIO ELL2 MYH9 ATP13A3 ARRDC3 FNDC3B TIMP3 GBE1 NAV2 STAT1 KCNMA1 HILPDA PRELID2 ERRFI1 SPOCK1 UBA6 TOP2A P4HA1
ADAM9 KLF7 CENPF NAMPT MTSS1 TNIP1 PDE10A ZNF292 NR3C1 FAM13A VMP1 KTN1 PTK2 EGFR KMT2E HSP90AA1 ENO1 SPTBN1 UGCG RNF145 HIVEP2 RPL3 CAMTA1 PDIA6 EEF1A1
BNIP3L SMAD3 BBX PARP14 YWHAQ MGAT5 CTNNA1 HYOU1 RB1CC1 ATL1 MYO1B NRIP1 MBOAT2 SOD2 PARP8 SMC4 NUCB2 B2M YEATS2 JARID2 RBMS3 RYBP ESYT2 DLG1 FXR1
CANX MSN RNF19A VEGFA EIF2AK2 GOLGA4 ACSL3 ALCAM TNFRSF10B EEF2 FOSL1 AZIN1 CSF1 PPFIBP1 PHF21A SNX3 UACA P4HB ADAM17 HIP1 SLC39A14 IBTK TRAM1 TAX1BP1 ANO6

Decreased expression (100):
FN1, COL1A1, IGFBP3, HSPA5, GAPDH, TMSB10, HMGA2, VIM, COL1A2, FBN1, GLIS3, ACTG1, COL6A3, EXT1, LOX, PSD3, NKAIN3, IER3, TGFBI, TM4SF1, CAVIN1, WWTR1, COL3A1, PDLIM5, SEMA5A,
CDH13, EGR1, RPL35A, P4HA2, OSMR, TRPS1, F3, PALLD, TPM4, TPT1, COL5A1, SPARC, CALD1, GNB1, PHLDA1, VCL, ZBTB20, RSU1, ADAMTS6, MT1X, POTEF, LOC112694756, RPL34, MBNL1, SEC31A,
TMEM158, FTL, RPL26, PTMA, FKBP10, VCAN, POSTN, PXDN, RPL23, GNAS, TIMP1, DCBLD2, ANKRD28, INHBA, VDAC1, TMEM263, CALU, RPL28, ST3GAL1, CLMP, RPL36, NEK10, RABGEF1, RPS11, RPL30,
DUSP6, RPS3, HLA-B, RPS24, SLC38A2, EEF1D, RPLP1, PTPRF, S100A6, RPL8, COL7A1, CALM1, MAML2, ITGA5, THY1, RRBP1, RPL32, NABP1, RALY, RHOA, SERPINE1, PDE3A, RPL37, ZBTB38, KPNB1
